Silenced gene: USP17L2
Species: Homo sapiens
Database: CM4AI KOLF21J CRISPRi Gene Perturbation Atlas, Harmonizome

Up-regulated genes (233):
STOX1, LOC124906892, RGCC, LPAR5, CENPT, GPR26, LKAAEAR1, TAF7L, CENPO, ZAR1L, UBE2U, TCAP, LCNL1, VIT, H3-5, NDUFAF8, TMEM176B, DNAJC18, DHRS9, DBH, PSD2, ZNF184, GGN, ZNF492, SEMG1,
SRMS, H2BC15, MAGI3, SLC6A20, DLAT, OR1L6, CFHR3, LRRC24, DNAI7, CXorf58, PIF1, SCRT1, TMEM156, RHOH, RAB22A, DDX53, SCGB1A1, ATF7, FAF2, STMN4, ACTMAP, KLK14, LORICRIN, CALHM3, SLC32A1,
KRT81, POLH, APLNR, COXFA4L2, PADI1, SELE, H4C12, PRB1, EBF3, TAS2R19, SLC6A5, FAM81B, CELA1, PDCD1, P2RX5, CD8B, ADRB3, MUC7, GPC6, IFITM10, TLR1, ZMYND10, ZNF737, ZFP28, CYP26B1,
NTRK1, GTPBP4, IL17REL, TFEC, ZNF705D, PNLDC1, AKR1E2, PRDM13, GLYATL1B, FSCN2, ACTN1, VPS26B, ALDH8A1, MPP1, SHISA8, GASK1B, CNGA3, PATE2, SLC22A16, MSMP, C1QTNF12, TEX12, SCNN1D, MAG, CALHM1,
PPHLN1, IL19, NNMT, VCAN, ST6GALNAC1, TRIM31, SLC22A24, C11orf24, CD52, TACR2, MYOT, OTOS, BIRC7, CNOT3, ZNF583, CD28, LAP3, SLC6A12, CMTM2, SLC6A4, SRC, NPR3, ACY3, CFB, PCDHA3,
RAET1E, ERRFI1, RAPGEF3, TPRX1, GNAT3, CLYBL, CXCL2, TMEM71, KCNA2, SLC28A2, ZNF480, MAS1, PER2, ISL1, CSNK2A3, IP6K3, IBA57, CLEC14A, PFKFB4, LRRC38, CLK3, TESPA1, SH3GLB1, ZNF682, ISLR2,
SPATA4, SH3TC1, TMEM204, CLEC20A, GFAP, BIN3, ZBTB21, RNF13, FAM228A, SH3TC2, PANX3, LOC124903372, ASIC3, GBX2, ERVFRD-1, PCDHB1, CYP4A11, TMEM86A, PFN4, PARVG, SDR16C5, TMPRSS15, ROPN1L, GJA5, ASCL5,
MLN, DCLK3, TBXT, FAIM2, DYNLRB2, LGI3, DDX52, RDH16, OR13G1, SLC11A1, GFRA3, SFTPB, MOB3C, FIMP1, GRP, LBHD2, MKLN1, CELF3, RAPSN, IL5, CAPRIN2, EPCIP, ANGPTL6, ZNF503, PBK,
LOC124902436, CPLX1, SNAP25, SGPP2, LCN1, CNTN6, TMC2, PAQR9, SLC7A4, SPTBN5, FOXP3, RTL5, KCNJ15, GATA3, ADM5, TNFRSF13B, PTGER4, XCR1, CLCA4, DUSP8, PTK2B, ADGRE1, CPA2, THNSL1, CROCC2,
SERPINA12, ADGRF5, OR1B1, PSMB1, THSD1, ASB15, STAP1, GNA15
